Gene list: CPC005 HCC515 6H-pd 158780-10.0
Species: Homo sapiens
Database: Enrichr library LINCS L1000 Chem Pert
Set type: genes differentially expressed after treatment with a drug or compound
Resource: https://clue.io/

Up-regulated or higher (64):
CUL5, DLGAP2, ACTL7A, ASRGL1, RFC5, DKFZP434A062, FTSJ1, COA1, CASKIN2, ARHGEF6, B3GALT4, CNPY3, TBXA2R, CTRB2, S100A13, PPIL2, ACSF2, HTR3A, COL4A3, POLR2L, FGFR4, ACAA2, DTL, MCOLN1, NRG1,
FBXO21, CYP2W1, SMG7-AS1, CDH3, PCDH1, RBBP6, MAIP1, CEBPD, GPC4, GRID2, BTF3P11, IFT74, AP3S2, DHX38, OR10J1, FZD2, FKBP1A, EIF3A, DYNC1LI2, KLKB1, RIPOR1, BTBD3, AGFG2, PRNP, AAGAB,
CALU, TBC1D1, NSUN5, C5, ZNF132, FZD7, ABHD2, TRIM13, GLRX, EYA2, C2CD5, ABR, CBLL1, CLEC11A

Down-regulated or lower (67):
HOMER2, URI1, LINC01565, ZNF79, FAM149B1, SH3BP5, DICER1, CREB3L1, CLDN7, TSR3, ACSL5, DNAAF2, NCK2, ATP2C1, RECK, CHD8, ZNHIT2, TFAP2A, AMACR, DSCC1, IGHM, DNAI2, PTPRF, HERPUD1, ZNF821,
XBP1, ALX3, FOXC2, GPR65, HDAC6, RUVBL1, TWF2, BHLHE40, CAPN6, SMNDC1, CARMIL1, CBX8, HLA-DMA, PLCB3, ADAMTS7, SNHG20, AURKA, AICDA, ZNHIT3, AIMP2, GPR153, ZNHIT6, CA4, ZNF783, PGRMC1,
ATP5F1D, SMYD3, JPT2, ABCA5, ARID4A, MELK, ITIH4, AQP1, LOC1720, HSPH1, DNAL4, ARFRP1, GNA11, CDC40, CCP110, NREP, ABCA6
